LJP008 A375 24H-(+)-JQ1-0.12
Homo sapiens, Enrichr library LINCS L1000 Chem Pert

Set type: genes differentially expressed after treatment with a drug or compound
Resource: https://clue.io/

Up-regulated or higher (84):
- A2M (alpha-2-macroglobulin)
- ABCA1 (ATP binding cassette subfamily A member 1)
- ADIRF (adipogenesis regulatory factor)
- AHNAK2 (AHNAK nucleoprotein 2)
- AKR1B10 (aldo-keto reductase family 1 member B10)
- ASMTL (acetylserotonin O-methyltransferase like)
- ATF3 (activating transcription factor 3)
- BNIP3 (BCL2 interacting protein 3)
- CALM1 (calmodulin 1)
- CCDC85B (coiled-coil domain containing 85B)
- CCDC92 (coiled-coil domain containing 92)
- CD24 (CD24 molecule)
- CD55 (CD55 molecule (Cromer blood group))
- CD9 (CD9 molecule)
- CD99 (CD99 molecule (Xg blood group))
- CDH11 (cadherin 11)
- CEACAM6 (CEA cell adhesion molecule 6)
- COL15A1 (collagen type XV alpha 1 chain)
- COX7A1 (cytochrome c oxidase subunit 7A1)
- CRISPLD2 (cysteine rich secretory protein LCCL domain containing 2)
- DMBT1 (deleted in malignant brain tumors 1)
- DUOX2 (dual oxidase 2)
- DUSP1 (dual specificity phosphatase 1)
- EFNB2 (ephrin B2)
- EPHA3 (EPH receptor A3)
- F2RL1 (F2R like trypsin receptor 1)
- FLRT2 (fibronectin leucine rich transmembrane protein 2)
- FOXN3 (forkhead box N3)
- G6PD (glucose-6-phosphate dehydrogenase)
- GADD45B (growth arrest and DNA damage inducible beta)
- GALC (galactosylceramidase)
- GPRC5A (G protein-coupled receptor class C group 5 member A)
- H1-2 (H1.2 linker histone, cluster member)
- H2AC6 (H2A clustered histone 6)
- H2BC12 (H2B clustered histone 12)
- H2BC12L (H2B clustered histone 12 like)
- H2BC5 (H2B clustered histone 5)
- H2BC9 (H2B clustered histone 9)
- H3C10 (H3 clustered histone 10)
- H4C8 (H4 clustered histone 8)
- HBB (hemoglobin subunit beta)
- IGF1R (insulin like growth factor 1 receptor)
- IQGAP1 (IQ motif containing GTPase activating protein 1)
- ITGA6 (integrin subunit alpha 6)
- KCNJ2 (potassium inwardly rectifying channel subfamily J member 2)
- KLF10 (KLF transcription factor 10)
- KLF4 (KLF transcription factor 4)
- LBH (LBH regulator of Wnt signaling pathway)
- LCN2 (lipocalin 2)
- MME (membrane metalloendopeptidase)
- MMP1 (matrix metallopeptidase 1)
- MMP10 (matrix metallopeptidase 10)
- MSMB (microseminoprotein beta)
- MUC5B (mucin 5B, oligomeric mucus/gel-forming)
- NR4A3 (nuclear receptor subfamily 4 group A member 3)
- OSR2 (odd-skipped related transciption factor 2)
- PAPSS1 (3'-phosphoadenosine 5'-phosphosulfate synthase 1)
- PCDH9 (protocadherin 9)
- PCSK5 (proprotein convertase subtilisin/kexin type 5)
- PCSK6 (proprotein convertase subtilisin/kexin type 6)
- PLS3 (plastin 3)
- PPP3CA (protein phosphatase 3 catalytic subunit alpha)
- PTPRD (protein tyrosine phosphatase receptor type D)
- S100P (S100 calcium binding protein P)
- SCCPDH (saccharopine dehydrogenase (putative))
- SCGB1A1 (secretoglobin family 1A member 1)
- SCNN1A (sodium channel epithelial 1 subunit alpha)
- SELENOP (selenoprotein P)
- SERPINB3 (serpin family B member 3)
- SIK1 (salt inducible kinase 1)
- TCFL5 (transcription factor like 5)
- TFF1 (trefoil factor 1)
- TFF3 (trefoil factor 3)
- TM7SF2 (transmembrane 7 superfamily member 2)
- TSPAN1 (tetraspanin 1)
- TSPAN8 (tetraspanin 8)
- TXNIP (thioredoxin interacting protein)
- TXNRD1 (thioredoxin reductase 1)
- WASHC4 (WASH complex subunit 4)
- WDTC1 (WD and tetratricopeptide repeats 1)
- YBX3 (Y-box binding protein 3)
- ZBTB18 (zinc finger and BTB domain containing 18)
- ZBTB35 (zinc finger and BTB domain containing 35)
- ZFP36 (ZFP36 zinc finger CCCH-type)

Down-regulated or lower (49):
- AK2 (adenylate kinase 2)
- ARHGDIA (Rho GDP dissociation inhibitor alpha)
- AZGP1 (alpha-2-glycoprotein 1, zinc-binding)
- BST2 (bone marrow stromal cell antigen 2)
- CD200 (CD200 molecule)
- CDC25A (cell division cycle 25A)
- CRABP2 (cellular retinoic acid binding protein 2)
- EFHD1 (EF-hand domain family member D1)
- ELOVL6 (ELOVL fatty acid elongase 6)
- ESR1 (estrogen receptor 1)
- FN1 (fibronectin 1)
- FXYD5 (FXYD domain containing ion transport regulator 5)
- GLIPR1 (GLI pathogenesis related 1)
- GRIA2 (glutamate ionotropic receptor AMPA type subunit 2)
- HLA-DQB1 (major histocompatibility complex, class II, DQ beta 1)
- HMGCS2 (3-hydroxy-3-methylglutaryl-CoA synthase 2)
- HOXB2 (homeobox B2)
- HPGD (15-hydroxyprostaglandin dehydrogenase)
- HSPB1 (heat shock protein family B (small) member 1)
- IFRD2 (interferon related developmental regulator 2)
- IGHM (immunoglobulin heavy constant mu)
- IGKC (immunoglobulin kappa constant)
- IGLJ3 (immunoglobulin lambda joining 3)
- IGLV2-23 (immunoglobulin lambda variable 2-23)
- JADE2 (jade family PHD finger 2)
- LY6E (lymphocyte antigen 6 family member E)
- MPPED2 (metallophosphoesterase domain containing 2)
- N4BP2L2 (NEDD4 binding protein 2 like 2)
- NDRG2 (NDRG family member 2)
- NME4 (NME/NM23 nucleoside diphosphate kinase 4)
- PDIA3 (protein disulfide isomerase family A member 3)
- POLE2 (DNA polymerase epsilon 2, accessory subunit)
- PROM1 (prominin 1)
- PSMB8 (proteasome 20S subunit beta 8)
- PTGER3 (prostaglandin E receptor 3)
- PUF60 (poly(U) binding splicing factor 60)
- PYCR1 (pyrroline-5-carboxylate reductase 1)
- RAB29 (RAB29, member RAS oncogene family)
- RPS11 (ribosomal protein S11)
- SAMSN1 (SAM domain, SH3 domain and nuclear localization signals 1)
- SCGB1D2 (secretoglobin family 1D member 2)
- SERPINB2 (serpin family B member 2)
- SLC5A6 (solute carrier family 5 member 6)
- SNX10 (sorting nexin 10)
- SPR (sepiapterin reductase)
- TUSC3 (tumor suppressor candidate 3)
- UGT2B28 (UDP glucuronosyltransferase family 2 member B28)
- ZNF83 (zinc finger protein 83)
- ZNF91 (zinc finger protein 91)
